# A549 JQ1 1ΜM 72H

Organism: Homo sapiens
Source: Enrichr library Sciplex Drug Perturbation Signatures 2025
Set type: genes differentially expressed after treatment with a drug or compound
Resource: https://jaspar.elixir.no/

Up-regulated or higher (499):
COPB1, TRA2B, CCNYL1, AKR1C2, PCBP2, PRKCSH, SMARCA1, MDM2, BAZ2B, ABCA1, RABGAP1, EEF1D, CPEB4, KMT2C, PSME4, CEP95, MAP3K3, XPNPEP3, FNDC3B, RPS16, SBF2, RSPO3, ADAM17, FAM234A, MARK3,
DAPK1, RIOK3, CP, RTN3, ZER1, LATS2, ANKRD17, TNK2, NEDD4, UGDH, OGA, H2BC5, CAPN2, VPS26A, REL, CDC42SE2, TFPI, DAAM1, CDR2, ARHGEF12, PIAS1, NR4A2, KLHL24, CPLANE1, HERC1,
DIS3L, RBM14-RBM4, RPL28, SCD, TXNRD1, RPL13A, PCMT1, UBE2E1, KLF7, SESN3, RNF115, ACSL3, TYW5, CDC42BPA, LARP4, ZBTB11, RALGAPA1, FGG, KATNIP, ENSA, H2BC6, RPS6, CRK, CHORDC1, MFSD6,
CLTA, NCOA7, RHOBTB3, FOXO3, ENOSF1, NUFIP2, POLG2, PAIP2, CCNL1, KLHL8, H2AC6, STAT3, ADAM10, WRN, ARIH1, KYNU, GOLM1, ITFG2, HOOK3, RPL12, NT5C2, ABCC1, TCF25, PI4KA, RNF145,
EPB41L5, ATP6V1D, APBB2, LUC7L3, WASHC4, ERN1, DYNC2I1, KIF1B, JMJD1C, G3BP1, NGLY1, GRB2, SLFN5, LGR4, LOXL2, H3-3B, SFTPA2, BASP1, RSRP1, VPS13C, CTNNB1, ST8SIA4, GCLC, TIPRL, BMP2K,
SDCCAG8, HSPA9, RNF130, SGMS1, GNPDA1, MAPK8IP3, DOCK5, ATP6V0A1, OGDH, THRB, TAF15, BNIP2, ENAH, SSH2, NAMPT, ZNF638, NAP1L1, FARP2, CHPT1, PPP6R3, ALDH3B1, ACAP2, CAMK2D, SLC20A2, ERRFI1,
SOS2, TARS1, SLC35F5, TRPC1, BAZ1A, SLTM, WDR26, OSGIN1, LRRFIP2, RAP1B, RNF217, SMG1, PLPP1, RPL23, STIP1, DDIT3, EIF4A1, METAP2, CERT1, APTX, SLC38A2, PSEN1, AKR1C1, GSR, LIFR,
FUS, PHGDH, CHKA, FAM120B, DMXL2, GDE1, IGF2BP3, UTRN, SLC7A5, RABGAP1L, SENP5, PCLO, DST, PTEN, GGNBP2, EIF4G3, TRIM33, HLCS, KIAA1958, AVL9, MLLT3, PCYOX1, SLC1A5, SPPL2A, HOMER2,
PRKD2, DOCK9, RNF111, TIPARP, ATOSA, BICDL1, PHC3, LARP1B, PHTF2, PCDHB16, RBMS1, GNB5, SMYD3, NRP2, HP1BP3, TRIO, RPS2, SRPK2, PCDH9, MTHFD2, LRPPRC, UBL4A, MAPK8, EPHX1, PAFAH1B1,
STAU1, TNPO1, TPT1, OLA1, POLR2A, ZFC3H1, TRIM37, GCLM, TUT4, RALY, WDR70, RNF38, CRTC3, IQCN, TRAPPC12, TRA2A, KPNA3, GLS2, NFE2L2, PLD3, RNF121, TTC19, PPP1R21, CTSD, PPM1H,
TYW1B, VMP1, SYAP1, ANKRD26, PILRB, PHF20, PKM, CDK13, ALDH3A2, PIP4K2B, PITPNA, CRIM1, FMNL2, LMCD1, IRS2, SQSTM1, DNM3, GARRE1, TSKU, KIAA0319L, RLF, TGOLN2, CEMIP2, SOAT1, SPPL3,
EVI5, TDG, JUP, PTGR1, SRSF4, EFNA5, RAPH1, SOX4, FTL, METTL8, MAPRE2, KIF27, DZIP1, FGD6, ASPH, AKR1B1, AK1, KTN1, TRAPPC9, CFDP1, USP32, OSGIN2, MKLN1, WDFY2, USP34,
SLC38A1, HECTD1, NR6A1, PBRM1, CD59, ABCC3, RNF138, CDK19, ZSWIM6, SIRT1, UBE3C, LSM14A, PCBP3, UBAP2, THSD7A, NR1D2, CADM1, ABCC4, NQO1, FGA, OSMR, NPLOC4, ETFA, RTN4, ACYP2,
TULP4, MTMR3, PIK3C2A, LRCH3, DENND4A, ZSWIM5, AK3, ARF4, UBR3, PPFIA1, WIPI2, UBE2H, SEPTIN10, SKI, TMEM131, CATSPERE, LURAP1L, ETF1, NR4A3, YAP1, DLGAP3, ATP6V0E1, STK24, FAM222B, FNBP1,
PLOD2, LDLR, MYOF, SLC2A3, MBTD1, ZSWIM7, RNF149, SMAD5, MAML2, UBE2B, B4GALT5, UBR2, APP, RPS21, LITAF, RC3H1, MAP3K14, ITGAV, TNRC6B, PUS7, ATP1B3, RALGAPA2, FBXO11, GPHN, EML6,
ATRX, LRP11, THADA, IRAK2, ELL2, SP3, TBC1D4, SUPT6H, EPS8, CDC73, ADGRG6, DIP2B, ALCAM, TBX18, ATXN2, CADM2, LNX1, ARHGAP9, NOSIP, ATXN1, ALPK2, COG5, TLN2, SBNO1, PRDX1,
SMAD3, EPB41L4A, NDFIP1, RPLP0, FTH1, DENND4C, MAP2K4, C3, PRTG, SOS1, NFKB1, LCOR, P4HA1, USP54, HIF1A, ATP1B1, TBCK, ORC4, TXN2, ZNF518A, B2M, DUSP5, NFKBIZ, CLASRP, RAB7A,
ZFAND6, NR3C1, ADCY9, MOB1B, MBNL2, MFF, PABPC1, GPC6, KIAA0319, HGSNAT, MYO9A, CCDC57, CRTAC1, PIKFYVE, ATM, MRNIP, MED13, MALT1, PRRC2B, AFF4, ABHD18, AMN1, UBR5, TPM4, SMURF1,
GRN, TOP1, RPL23A, INTS6, TRPM7, NCOA1, SLC25A37, CBFA2T2, RB1CC1, STRBP, HECTD4, CYP20A1, DNAH14, CASK, OS9, HYOU1, RHOT1, CCDC91, FAM219A, AHCYL2, EXOC6B, SRRM2, LAMP2, TMBIM6, FBXL20,
TGFBI, IST1, APLP2, SMIM14, SLC7A11, C1RL, HERC4, H6PD, SLC16A1, ACOX1, ESYT2, PHLDB2, AVPI1, KLHL5, B4GALT1, PEAK1, SERINC5, RBM6, IGFBP4, URGCP, ABHD3, CALR, PRKCI, SPTAN1

Down-regulated or lower (499):
SQLE, EML2, NRG1, CDH17, TESC, DUSP16, PLEKHH2, CERS6, TCF7L2, PRELID2, CEACAM1, PPIB, GRAMD1A, EML4, AGO2, FCGBP, USH1C, KCNT2, CUX1, ARSL, HSPH1, ATP2B1, SH3KBP1, KIF13B, CHLSN,
ST3GAL5, SHLD1, NSMCE2, ATAD5, PALLD, RDH11, TMCC1, LARP4B, UNC13A, HAVCR1, TKT, CHD9, PDE7B, XRCC4, DNM1, KPNB1, SLIT3, IGFBP3, TEAD1, DNMT3A, WDR62, TSPAN14, BBX, SLC3A2, LCLAT1,
LPGAT1, CNKSR3, POTEF, MAP1B, NUP205, KCTD3, PDE4B, FOSL1, HDLBP, ARHGAP26, NCOA6, PRRC2C, ANK3, FILIP1, IGF1R, PARD3, ARHGAP11B, TMSB10, CORO2A, MGST1, FA2H, LMNA, FANCC, BCAS3, SIPA1L3,
TM4SF1, RHPN2, CAMKMT, TUBB, SMAD2, IGSF11, HNRNPU, EBF1, RPTOR, FZR1, RBM15, PROCR, ANXA13, PDZD8, SIDT1, METTL16, FHIT, TMPRSS4, MGLL, AOPEP, KRT81, ECE1, HECW1, MAP7, EHBP1,
GGT1, SOCS6, MELK, TMEM117, LRIF1, CPLX2, PRC1, TLK1, MPRIP, SPTBN1, ANKRD44, TRAM1, WNT7B, TBC1D8, EVA1C, CENPF, TMOD3, NOVA1, ABHD12, PLEKHA7, INO80, TMEM51, TAGLN2, CTDSPL, ST6GAL2,
PDE1C, PDLIM5, MBOAT2, MON2, NOSTRIN, MUC5AC, ZFR, TOM1L1, FN1, CALU, CLDN2, PA2G4, MYO5C, MRPS34, SLC39A11, PDSS2, MYO1B, RRBP1, ANTXR1, RPL19, RPL27A, PLCH1, RNASE12, ENO1, PAK4,
SLC23A1, DNAJC22, MED13L, KRT18, CD109, VPS54, FAM107B, GAPDH, MCU, DTL, RHOBTB1, MORC4, PLD5, SETD5, AP2B1, RPRD2, RBM47, SEPTIN6, EPRS1, P3H4, NTN4, LRP10, HDGF, ST3GAL2, ZMAT4,
SF3B1, S100A6, TET3, LARGE1, BMPR1B, COMMD1, CUEDC1, WWTR1, UBE2R2, EZR, FADS2, VCAN, CATSPERB, BCAS1, DCAF7, RAP1GAP2, NCOA3, LRP5, LRMDA, TP63, TMEM156, NFAT5, FRMD3, CCT7, PRKDC,
PLCB4, CCND3, FOXP1, PPP3CA, EIF4G1, USP9X, BRCA1, IARS1, DGKG, ASPM, GULP1, CCND1, UCK2, ALDH1A1, NCAPG2, CYB5B, ACLY, SUMF1, LAMB1, PDE8A, CKAP5, RPL37, GOLPH3L, NUP62, ECT2,
SCLT1, CDK6, KRT8, PFN1, KSR1, NPAS2, OPHN1, AKAP12, HMGCS1, NF1, EIF3A, GCNT3, LTBP4, SIPA1L1, TBC1D5, ANXA4, POLA1, ZBTB20, CEACAM6, TCF12, ARHGEF28, AKR1B10, TM4SF20, INPP4B, FIGN,
POLK, DOCK1, CLU, YWHAB, MCPH1, MCM4, MORF4L1, LIMCH1, KDELR1, NBAS, CMIP, ATG7, OSBPL10, MEGF9, ATP9A, NUMB, USP7, KANSL1, SLC22A23, SLC25A43, SGCD, WWC1, DENND1A, MTDH, PRR11,
DOCK10, EDF1, ALDH3A1, TOP2A, CD44, GMDS, KLF13, RIN2, RPS11, BOD1L1, CRADD, PTPRM, CACNA2D1, APRT, NUCKS1, EGLN1, PTPN12, STRN, PLA2G4A, ALG8, MAML3, S100A4, CPNE4, KIFC3, SNRPB,
CREBBP, ZFHX3, ARID2, PUM3, PLEC, ACTG1, ATAD2, BMP6, DENND5B, CYP24A1, SH3D19, VPS35L, MKI67, DKK1, CYP2S1, ERC2, RAD51B, TACC2, FKBP10, CKAP4, PDIA6, VDAC1, TBL1X, TNS3, CDKAL1,
ZNF618, RPH3AL, PFKP, PATJ, MUC5B, CAPNS1, TIMM50, MISP, SEC13, ALDH2, AKAP13, ANP32B, SH3RF2, EIF4B, PHF21A, MYO18A, SMIM44, GLIS3, MYO10, SEPTIN9, CMTM8, NRCAM, FANCA, ATE1, VPS72,
PRKCA, BAZ1B, CNTNAP3B, HIPK2, MYADM, NHSL1, ITGB4, PON2, AGR2, TUBA1B, XPO1, GPR39, MLLT10, PLEKHA6, MRPL12, CCNI, ABCC2, PBX1, FMN1, FAM168A, SLC35F3, ASAP1, SEC11A, EXOC4, COL4A5,
PAPPA, TRIM14, TDRD3, HNF1A, B4GALT4, POC1B, PDE3A, TBL1XR1, CHD3, DIAPH3, TPX2, UBE2K, GCC2, PCNX2, LRRK1, GSE1, GALNT15, HSPG2, ARHGAP10, METTL15, DGKD, ZMYND8, PHACTR2, NSD1, PSD3,
MRTFB, PHLPP1, PGRMC1, MTUS1, ACTN4, SMC3, SLC22A3, ACACA, PARD3B, NHS, CLIP2, MCM8, RORA, ANLN, AXL, NCOR2, KRT19, LIMS1, DHDDS, SPATS2, MYO1E, FTO, MACF1, CLIP1, BICD1,
ELMO1, HIP1, ATXN7L1, MDFIC, SUPT16H, CSGALNACT1, IL15, TM4SF4, GPRIN3, SHANK2, FSTL4, PDE10A, SLC12A2, LPP, BSG, CWC27, LRRK2, PCED1B, PMEPA1, SYNE1, FBXO17, HSD17B11, SYNGR2, MGST3, FCHSD2,
RNF43, RNF19A, DIP2C, AKR1C3, HSP90AA1, LPAR1, BABAM2, FXYD5, STK32B, PTPRJ, ITGA3, ZNRF3, GALNT10, BAIAP2L1, RPS29, HACD3, AAK1, TLN1, ZNF532, LINGO2, RBFOX3, GPRC5A, RASAL2, GABRB3, IMMP2L,
MACROD2, CANX, MLXIP, KRT7, FANCI, TMTC2, BRI3BP, KNTC1, TACC1, CACNA1D, EXT1, COX8A, HKDC1, SCARA5, CNTN1, GPX2, THSD4, SYMPK, ZC3H3, MPG, FLNA, TTC28, AGFG1, NSD2
